Set: AE-72-UP91_1uM
Species: Homo sapiens
Database: Harmonizome dataset NIBR DRUG-seq U2OS MoA Box Gene Expression Profiles
Description: Dose=1uM, 6-Chloro-2-hydroxy-N-methoxy-N-methyl-3-{2-[(R)-1-((2R,5R)-5-methyl-tetrahydro-furan-2-yl)-propylamino]-3,4-dioxo-cyclobut-1-enylamino}-benzene sulfonamide, Chemokine CXCR2 (IL-8 beta Receptor) Antagonists targeting CXCR2 (Novartis, 44629060)
Link: https://pubchem.ncbi.nlm.nih.gov/compound/44629060
Set type: drug perturbation
Association: gene-drug perturbation associations by differential expression of gene following drug perturbation
Measurement: gene expression by RNA-seq

Increased expression (21):
- GAPDH (glyceraldehyde-3-phosphate dehydrogenase)
- RHOG (ras homolog family member G)
- PHPT1 (phosphohistidine phosphatase 1)
- SNRPB (small nuclear ribonucleoprotein polypeptides B and B1)
- AURKAIP1 (aurora kinase A interacting protein 1)
- GADD45GIP1 (GADD45G interacting protein 1)
- LMNA (lamin A/C)
- C19orf33 (chromosome 19 open reading frame 33)
- HSPB1 (heat shock protein family B (small) member 1)
- PFN1 (profilin 1)
- TRMT112 (tRNA methyltransferase activator subunit 11-2)
- APRT (adenine phosphoribosyltransferase)
- GRINA (glutamate ionotropic receptor NMDA type subunit associated protein 1)
- TMEM258 (transmembrane protein 258)
- NKD2 (NKD inhibitor of Wnt signaling pathway 2)
- MT1E (metallothionein 1E)
- RANGAP1 (Ran GTPase activating protein 1)
- HMGA1 (high mobility group AT-hook 1)
- HSD17B10 (hydroxysteroid 17-beta dehydrogenase 10)
- CAPN15 (calpain 15)
- TRPM2 (transient receptor potential cation channel subfamily M member 2)

Decreased expression (32):
TPM1, RPS4X, NPC2, UBE2E3, RPS27A, TPT1, RPS20, RPL12, RPL30, TMSB4X, RPS12, RBM3, COX6C, RPS23, RPL9, RPS8, RPS11, TMEM43, PGK1, RPL27, RPL11, RPS17, POLR1A, NBEAL1, OLA1,
RPL34, MAGED1, PPP2R2A, MCM3, OPLAH, FOXP1, GNAS
